Screen: Increased/decreased drug resistance in MM1.S, CC-885 0.25 nM
Species: Homo sapiens
Database: BioGRID ORCS
Description: Significant genes with a positive Nscore are enriched in CC-885 treated samples suggesting KO of the gene confers resistance|Significant genes with a negative Nscore are depleted in CC-885 treated samples suggesting KO of the hit gene confers sensitivity
Cells: MM1.S (acute lymphoblastic leukemia cell line)
Setup: Drug Exposure, 16 Days, CC-885 0.25 nM
Phenotype: response to chemicals
Library: Avana-4 (CRISPRn, knockout, Cas9)
Format: Pool, positive and negative selection
Genes scored: 17987
Analysis: EdgeR
Hit criterion: Score.2 (p-Value) < 0.05 OR Score.3 (p-Value) < 0.05
Study: Sellar RS (2022), PMID 35763353

Hits (1876):
DEPDC5, NPRL2, CRBN, PFKL, COPS7B, MPC2, MPC1, RARA, PLAA, PDHA1, SOSTDC1, GLCCI1, METAP2, NOTUM, NEFM, MDH2, ARID4B, COPS8, BBOF1, HK1, PVRIG, LCMT1, KEAP1, CFAP20, FIBP,
PAXIP1, CAPRIN1, SSBP1, PTPA, GPR34, BRICD5, TXNRD1, GALNT15, MDGA2, FLI1, PPCS, MCHR2, YTHDF2, NUDC, COPS4, DYNLL1, USP15, KCNJ2, NUDCD1, CROT, NEK10, ALDOB, SRRM2, LZTR1, UBE2A,
NCKAP1L, NOM1, KPNA6, KLHL23, RBM33, ABRAXAS2, PAGR1, SLMAP, GNG7, LENG8, RPL18, PCDHGA11, ANKS1A, H2BW1, MARF1, TMEM181, TMEM138, PPP1R3A, TIMCC, OR5K1, CYP3A5, MTFP1, TRIM43, ZNF71, UTP14A,
OR13C4, CAPN5, BOD1L2, NRROS, AVP, MYLK2, EIF4A1, IPPK, HNRNPUL1, CEP57, XAGE3, PPRC1, NFATC3, FAM153B, ZKSCAN4, DRD3, EPOR, ACSL5, RMDN2, CAND1, LINGO1, ICOSLG, ELMO3, SLC1A3, CD180,
PLEKHA4, TRIM52, NUDT14, MTMR10, FAM168B, HNRNPA2B1, PFKFB1, TSC1, AVPR1B, STUB1, BROX, IQCH, PARP6, KCTD20, LRRC47, PDHB, KRTAP4-3, BTC, ATPAF2, FERMT3, CFAP418, SKP2, LINC02868, OR8K5, SLC39A13,
ORM1, SH3RF2, C6orf58, C1QTNF7, ZNF236, DNAJB9, PGAP1, IPO7, DLAT, UNC13A, PANK3, CEP19, RASGRP1, CDKL2, CLP1, IGFN1, NADK2, THAP3, NUP107, TAS2R9, PANK1, PTPRZ1, TCF21, YWHAH-AS1, KRTAP6-1,
GABRA3, KDM6A, FICD, TAF2, IL5RA, SPARC, HABP2, SERPINI2, HARS1, MOB3A, NUP188, TTR, ERAL1, MYOG, E2F2, CFAP46, RNF146, JPH2, LFNG, IGFBP6, SNCA, ZNF264, TRPV6, NDUFV3, ARID5A,
COA5, SULT6B1, ARX, PHF2, KLF7, TGIF2, PTGDR, ADPGK, ASXL1, DLX3, TSPAN11, INA, MRE11, ZNF737, BRIX1, GOLGA7, ARMC2, KIAA0825, PACSIN2, SCIMP, OR4S1, RPL36AL, EPS8, TSPAN5, RASGRP3,
KIT, METTL5, HNRNPA1, GAL3ST4, STIM2, BLOC1S5, SPINT2, NYAP1, SFI1, TXNRD3, ZNF84, DPP3, MICAL3, THUMPD1, DSC1, CXCL2, AGT, TSSC4, ZNF235, GGTLC2, CD34, SUSD6, UQCC4, CHODL, TXNDC17,
TMOD3, CDK16, ACOT9, ING4, RRP1, REG3G, PRDM10, KCNN2, ARL6IP5, BUD23, DND1, ENTPD6, EPM2AIP1, IGSF22, ENTREP1, EPHX3, PGLYRP4, FOXD4, NAALADL2, GPSM2, VPS33B, SCGB1A1, CXCR1, SRSF5, RNF126,
CCR4, TTC21B, IFNAR2, NUP93, SLC35F3, BAK1, DERA, IL7, FMNL2, OR7D4, OR8H3, APLP1, ARL9, COPS3, DYNAP, C3orf22, UBR1, WDTC1, MATN2, ASB11, SLC25A17, ITSN1, MIPOL1, VN1R4, IL10,
LYPD6, VPS8, IP6K3, IGSF10, ANKRD34C, PLA2G2E, ARL14EP, FAM151B, GOLGA8M, CCT8, STPG1, CYBC1, SHISA5, PPP1R10, SLC3A2, DPPA3, VIP, CD9, RRAGA, LEPROTL1, ELANE, PRAP1, MYO7A, MSH4, ACKR5,
ZRANB2, MAEA, FANCD2OS, KCTD7, SSH1, TRIM14, OR4C15, TMIGD2, H4C16, SRP68, PPP4R4, GSK3A, ZFAND2B, XPNPEP1, PARVG, SH2D3C, PPP6C, QTRT2, PHACTR2, RIMS2, OR10H3, AGR2, NCKAP1, ADH4, SKI,
GMPR2, ZDHHC5, NEDD8, PMM1, PCBD1, CYLD, TIMM23, OCM2, PDZD11, EREG, AJM1, CATSPERE, BCL7C, MICOS10-NBL1, BYSL, B3GAT2, ITPR3, LYRM4, ENO2, AKR7A3, GADD45A, ZNF501, DNAJC16, NME5, SIRT3,
APOL3, RNF24, LYLDT1, RDH14, BAZ1B, TP53INP1, KMT2B, PSMD1, UGT3A1, GPR135, URGCP, FAF1, SLBP, ATXN7L1, RRAGC, SACM1L, SLC9B2, NKAP, FAM149A, DDB1, ALG14, SHROOM3, TAC3, L3HYPDH, OR5C1,
PTER, TMEM94, SCYL2, SNTG2, KNOP1, UBR2, PRR23B, OCA2, ZNF674, CLEC1A, NPHP4, C1RL, NXPE4, PRPS2, DTL, INTS10, FSD1L, PRKAR2B, RPL14, CFAP92, HAPSTR1, GRB10, ZNF45, BIRC3, SHISAL1,
DRC7, SFRP1, PRICKLE3, HPS3, MS4A7, SLC22A14, OTC, WDR35, ZFP2, SMKR1, PNPT1, SLC25A43, UBA6, ARMC6, LCE5A, COA4, ICAM5, TMED7, SIRPG, MTERF1, DGAT2, CCZ1, MYDGF, TIMM8A, RAB7A,
SLC25A32, PCDHGA10, SYT15, SNX10, ATP5F1A, CNOT6, GABRG2, H2BC11, CASTOR2, LXN, STXBP1, TEX22, TNFRSF10D, PMP2, 10896, GTF3C2, ABCE1, GPR85, TMCC3, RREB1, CCDC88C, STAC, SP110, S1PR5, PROKR2,
NTAN1, EIF4ENIF1, FBXO7, BACH1, PAPOLA, DNAJA2, FAM120B, OR52I1, ATF3, RLBP1, MNT, ATP13A5, FAM50A, ATP6V0E1, HMGB4, TMEM200A, ERMN, H3-5, LRRC56, PKP4, MSRB1, ATG12, ALDH18A1, TPTE, NDUFS1,
GRM8, CCDC30, NUP153, FREM2, WFIKKN1, SYNCRIP, NCKIPSD, KCNS3, SRSF6, EXTL1, STARD3NL, PLS1, CALCOCO1, ALKBH3, NIM1K, KCNH1, MORN1, UBAC1, ZNF655, OR10P1, ACOX2, CORO6, PHYHD1, CXCR6, VSX2,
S100A8, CETP, WNT2, GNLY, COA6, SPATA4, GNA13, IRF6, TMPRSS4, SOHLH1, TPMT, PSEN1, SNURF, GCOM1, PRKN, DBH, NELFCD, ZNF417, PPP1R12A, IL36G, ARG1, DTWD1, ARFRP1, MIF4GD, SLCO6A1,
TNK1, COPZ1, KCTD21, STIM1, OPN3, HP1BP3, PEX5L, OR4C16, PRDM11, KICS2, TAF1, GALP, PRR23D1, IZUMO3, CDC50B, MMD, S100A7, CSGALNACT2, CSTL1, ACOT6, POC1A, NPM3, RPN2, PPARGC1A, MORN2,
LAD1, TXNDC5, SERPINF1, DMRT3, RNF5, ACSL4, SP8, NHSL3, FRAT2, BRD7, GOLGA1, CLIC2, NUPR2, ZNF528, KCNIP3, INVS, OR13C2, RING1, SLC27A2, SMTNL2, LMAN2L, LMO1, ZNF695, SNX25, ANTXR2,
OGFRL1, PDGFRL, USP14, XPNPEP2, TMEM266, FGF18, KLHDC1, GOPC, CENPV, CADM4, SP3, GABRB3, TAF13, BPIFA3, PSMD12, FZD2, ZNF462, SMCO3, C5AR2, EPPIN, NUFIP1, DUSP11, TMUB1, TNRC6B, ATP8B4,
VPS4B, KRTAP10-2, USHBP1, ZNF490, GNG13, MBNL1, CCAR1, TP53AIP1, GAL3ST1, HEBP2, TNXB, NENF, CMYA5, CARD18, SPANXN2, USP35, UBC, EPB41L2, SLC22A17, LTB, PIGH, SLC11A2, FBXW2, UPRT, GARIN3,
FEM1A, NLRP11, C15orf62, MYOF, FOXP4, MBD2, VAV2, CATSPERT, MTMR4, PAIP2B, GLMN, HSPA4L, SEMG1, TBC1D1, TOB1, CSNK1D, DDX18, AOPEP, PLTP, CYP51A1, ELOVL3, C10orf67, GSC, SENP7, CEACAM8,
MAP2K7, SIRPA, CDKL5, SLC28A2, RHOH, PTEN, DERL2, FAM131A, TMEM108, PMCH, LINC02902, SPTLC1, MTMR9, DCLRE1C, MAPK7, MICALL1, ZNF16, EIPR1, GLT1D1, ZSWIM7, BCKDK, NKAIN3, LGI3, C1QTNF1, KRT18,
ANXA5, NRG2, DNAL4, POU5F1, INTS15, NEK5, KLF17, LPCAT3, DPYS, ARL5C, INO80, STRIP1, STXBP4, KIAA1586, COL6A6, ID2, OR12D3, ST8SIA6, FBN3, CX3CR1, LGR6, TAAR1, CRYBB1, TAS1R2, FAM107B,
SRSF12, AGPS, EIF2B2, PREB, GLOD4, ZNF850, CCDC28A, CCNT2, MAGEA4, ULBP2, CPSF1, 41882, NEK1, SGMS2, DDX25, PTGS2, MYO3A, TNNC2, COPS6, TARDBP, ZBP1, PSPC1, WDR12, USP39, NSUN5,
IFNA14, MSC, MTCL2, L3MBTL1, RBM28, CARS1, SIRT6, TST, KNCN, ZNF347, LRWD1, DISP1, GYPA, DNAJC4, CHADL, TP53I11, WDPCP, ESCO1, PCK2, BMP7, DGKQ, LYG2, MIF, TNK2, RNF40,
SUMO2, FHIP1B, NDRG4, ANKRD39, ZNF555, HP, RAB40B, SMC6, CD28, NEK6, DKK1, KIAA0408, PRTFDC1, TLR1, MAU2, EFCAB12, ZNF627, ERLIN2, CTDP1, DUSP26, TMPRSS11D, CAND2, MFAP1, ZNF600, UBQLN3,
GOSR2, IPO8, OR4C13, TSSK1B, IL17F, MRO, SPEF2, HACD4, DCLK3, KCNJ16, RORC, OR4L1, ZSCAN25, MRPL11, GDPD1, DPT, IL40, SMC5, ASB7, CRAT, USP6, PSPH, PLXNC1, PRM1, FST,
TOMM5, BLVRA, PTPRU, WDR81, GDF5, TEX261, SPINK5, ADM, OR5L2, C8B, RIPOR2, TP53RK, PI3, C19orf84, AMELX, MID2, PLXNA3, STXBP6, ZNF479, ARMCX5-GPRASP2, DRG2, SPNS1, KLK6, SLC11A1, MUC17,
SYT14, FCGRT, MICAL2, MAP7, PEX13, PCDHGA8, NLRP7, ANKS6, KLC2, NAE1, PPP4R3B, GIMAP1-GIMAP5, DGKA, NDUFA9, RIPPLY1, LRRC66, HERC1, KRABD2, ATP5PD, AQP2, 41892, CDKN1C, SLC6A5, USB1, TAF15,
MEGF10, OMA1, STING1, PHYH, ZSCAN4, SPEN, SPSB3, RAB18, THAP12, TENT5B, ELOA3BP, NOC2L, SBSN, CFAP36, CCNG2, LRRFIP2, ACTG1, DCAF15, TGM7, OGT, ZNF687, SLIT1, PPP2R1A, KRTAP24-1, NCBP3,
SH3BGRL2, METAP1D, HELB, ATP5F1E, BIN2, MECOM, IRAG2, ZNF446, CYBB, PRSS1, SZT2, ZC3H7A, UGT1A5, PWP1, ZNF217, FAM25A, NAT8, SMYD3, CABP5, SIX6, GALNTL6, MRFAP1, LCE4A, TTPA, MLEC,
STK10, ILF2, SLC26A8, ERGIC2, ISL1, SCAMP3, PLCH1, CHRDL2, HTR3D, DOP1B, GMNC, ACTR5, GBP5, CHTOP, PIAS2, KCNIP1, ITFG2, NDUFA11, TMEM101, CCDC38, CYP26A1, BIK, ARNT, ATP6AP1, SPRED2,
SLC35G6, ASIC5, NFATC2, CILP, SLC51A, TIFAB, ATAD5, ATP5MC1, INHBC, NGRN, SLC5A8, CYB5R4, BHMT2, CDC25B, SLC29A4, SMPDL3A, SYNPO2, GFRA1, NT5DC2, UBE2E1, DAAM1, PLEKHB2, SLC13A3, NUCKS1, PRSS37,
STRADB, HGFAC, NUTM2G, FAM107A, B3GALT6, GOLIM4, CASTOR1, HAUS4, ALX1, VPS36, OPN1LW, TUBGCP5, LPCAT4, ZNF419, GGH, ADSS1, SCARF1, ZC3H10, PRPSAP1, TMEM86A, G6PC2, TAFA1, RBBP4, PXT1, FOSB,
DMAP1, PRR20A, MYG1, IL4, RBM25, TRIB2, NDRG2, F11, BLOC1S1, TMEM222, BPIFA2, EPN1, VPS13C, URM1, SNX18, CAPZA2, FAM114A2, STYXL1, HBA1, SBF2, CLDN23, SYP, HTN1, SLC36A4, PRKG2,
UGT1A7, INO80B, CCBE1, OR51T1, FSTL5, OR2T29, SLC25A12, ZNF704, MAJIN, FBXO32, LGALS3, ENTPD1, PIGN, GSG1L, KBTBD12, ISOC2, BORA, FHL2, CCR7, BLMH, BBS9, CEP68, ERN1, API5, XRN2,
FGF8, RAB39B, TNFRSF13B, RNF34, MEF2C, MYCBPAP, DICER1, TGM5, ZBTB1, SNRNP40, SREK1, SLAIN1, MICOS10, CHST11, GPAM, YARS1, SP100, STOX2, TPPP2, AKIRIN2, ING3, ZNF774, SH3BP1, NT5C2, DOK1,
SLC25A22, KLF12, MOGAT3, GNG3, CCDC85B, DHX57, MRPL47, MAML1, SLC25A30, GYPE, SP2, GPM6B, RBM24, FAM229B, C1orf21, TMEM109, RPS6KA6, LPXN, SNRPA, TRIM49, UGT1A10, TCERG1, FBXW10B, OR2W1, EBAG9,
CORO1A, KATNAL1, MOCOS, OR5D16, SIAE, SLC17A6, NCR3LG1, DST, CLK4, EXOC6, PPOX, LYVE1, NPPC, COX15, RTL4, NCAPD2, GFRAL, OPRPN, SLC6A19, GAPDHS, RSPO1, EDDM3A, CREB3L4, VSTM2L, PCDHGA5,
FARP1, CD8A, HOXC11, SFTA3, WDR73, ARID5B, MSTN, YEATS4, EDNRB, GLT8D2, TEDC1, USP6NL, CNPY3, RAB2B, NALF2, ARHGEF40, MPPED2, SAFB, RHBDD2, BSN, ADORA2B, SPANXA1, MRTFA, UNC5A, ARL17A,
PKDREJ, BCAS3, ELP3, FDX2, MRPS5, HINT3, ACTR6, LIMD2, GOLPH3L, KLHL30, CIAO2B, BARX2, SH2D3A, VWA3A, RPRD2, NEUROD4, NR4A1, SRPX2, OR52R1, C1QBP, ARMC10, SPOCK1, CDC50A, BOLA1, IL20RB,
SLC2A1, SHARPIN, CDH10, SHC4, CARD6, NKX6-1, APOA1, COX6A2, TKTL1, LELP1, HS3ST5, TLN1, KERA, OR4K2, DENND4A, KRABD4, NFX1, PAXBP1, CCNB2, MOSPD1, ZNF431, NSF, CRB1, CXCR4, MOGAT1,
BBIP1, GEMIN2, ABLIM3, ALDH16A1, LRRC10, TBC1D8B, HINT2, SF3B4, CERT1, LIPK, PRR14L, METTL2A, FAM43A, MAGIX, SANBR, MORF4L2, CFAP73, PSMD14, LIMK2, CFTR, SLC7A9, CEP350, BAZ2A, GPR32, INTS6,
EHBP1L1, DEFB124, ZNF622, ZNF14, CYLC2, ABCG2, HOPX, SYNE3, NFKB1, LRRC40, CA5B, ZNF229, PROM2, TMSB4Y, MXI1, EPHA10, REG1A, TIMELESS, E2F7, ARFGEF1, RGS22, PRKACG, KANSL2, PTPRA, ALKBH8,
PRKCG, FAM222B, SEM1, PPIL1, MTSS2, PTK7, PTGFRN, SLC49A3, FRMD4B, FHOD1, CXXC4, KCTD3, PIN1, SOD2, HAUS7, ZNF606, PKNOX2, FGL2, SCYL1, NPIPA1, WBP1L, TCEAL8, GTF2H3, TRMT112, NFKBIB,
ASH2L, NXF1, DCST2, RUBCN, CNTNAP3, B3GALT5, MR1, PTHLH, PARN, NT5C, WDR45B, NEUROG2, C1orf52, ALK, TMCC1, TRIM38, RHOV, ATP6V0D2, CEPT1, ZNF726, SEC23IP, AP1G2, BACC1, DHRS1, 41884,
DHRS2, APOOL, MRPL17, ITIH2, RLN1, ZNF324, NEXMIF, LIN54, NIPAL2, HRNR, FMN2, PSMD9, TMEM201, ZYG11A, SPATA31E1, IER2, NFE2, S100A12, ASNSD1, CXorf58, LRRC71, RWDD2A, RAPH1, KIAA0930, MAN2A1,
IGFL2, ZNHIT2, PPM1H, MAIP1, SYDE2, ARL5B, RNF11, QRFP, IVL, HIC1, ITGB6, GMEB2, CSRNP1, MAPK14, VPS72, PPP1R7, GJB2, BNC1, EMC9, HLA-DQA1, IGIP, STARD6, COX19, EXOSC2, OR52E2,
TRMT10B, DMAC2L, YAE1, PIM1, OR4M1, DMBT1, DENND2D, DIPK2A, PIM3, PAX8, TACR2, C5orf52, CLCC1, GCK, PYGL, IL21R, PSAPL1, UQCRB, LYZL1, LCN9, KRAS, SDHD, TMIGD3, PRAG1, ARHGAP20,
CCDC73, MB, RASGEF1C, RPS6KA5, LYSMD3, BSX, MMP10, CNTLN, GPATCH2, RASGRP4, AMPD3, ECHS1, SLITRK5, RBPMS, MATCAP1, SYNDIG1L, ZNF471, MCCD1, PLXNB3, STK4, MANEA, PRR14, CYP4X1, ZNF480, EPC2,
TMEM135, GSDMD, MRPL27, CLIP2, EFL1, VIT, ERMAP, RUNDC3B, KDM5D, CST5, ENTPD2, PPP2R3A, ERI3, LYNX1, PHC3, PLEKHN1, JMJD7-PLA2G4B, TCEA1, AKIP1, HCCS, YLPM1, SEMA5A, TMEM237, MTNAP1, PDLIM5,
TTI2, LMBRD2, MAF1, RELA, ALDH8A1, TMED3, ATP5F1B, ENTREP3, SHISA2, CREBL2, FRG2C, CLDN17, HSD17B14, AKR1C1, ADAMTS14, PLA2G4A, STXBP2, MOGS, PCDH11X, GNAI3, SERHL2, EFHB, CDH9, SLC30A2, POLR2L,
CNFN, ZBED8, PIGY, BRSK1, CLK1, OR52B6, UQCRFS1, BSG, RNF148, ASAP2, NRL, GPSM3, EN2, ZBTB43, CPO, TRAF4, ZNF784, HCRTR1, POLD4, RHOT1, ELAVL2, CITED1, TLR8, FGF7, RNASET2,
TOR3A, RNH1, GOLGA7B, C20orf202, ARHGEF25, PIP, PDLIM4, SH2B3, FKBP2, CFAP45, PLIN5, DLEU7, BCL2L10, TMSB10, NANS, TMEM25, CFC1B, ESPNL, GPC5, CHIC1, ZNF821, L2HGDH, GPX4, IDI2, PFN1,
SCP2D1, KAT14, TTC33, DNAJC13, HSPH1, ING2, SKP1, TOP3A, TLE2, MSMO1, YIPF6, GABPB2, TET2, EHBP1, AGPAT2, CLEC4M, ALDH5A1, CACNA1F, CTSD, PCDH11Y, PDE1B, INPP4A, CHST15, DPP7, ME3,
GAB3, ZBTB35, BRMS1L, CABP7, PADI1, NOL4, MLH3, TIPE3, STX12, SAMD3, SRRD, MTIF3, KRTAP20-2, IFITM5, NDOR1, EPHA5, GSPT1, ACAD11, SOFU1, PDZK1IP1, ENTPD7, PHYKPL, XBP1, KDM2A, SLC26A6,
PLA2G7, PLCB2, MAPKBP1, SECTM1, AMD1, MAD2L1, AGO2, RPRD1B, ZSCAN9, RYR1, SSX5, TBATA, CYP11A1, MB21D2, PRR23A, SCRT1, FGF17, MEA1, EML6, CUTC, PDE6H, CNTNAP4, MBOAT4, TDG, AURKC,
PCDHGB2, LMF2, MYH7, MGST3, ZNF777, NDUFS6, XRCC3, RALB, NFE2L1, ABI3, SLC22A12, TSPO2, PYM1, METTL25B, TNFSF15, CSHL1, CPN1, ERICH1, LYL1, C1orf115, INPP5B, CARM1, SND1, SCNN1B, CYC1,
CELA3A, TTC5, RFX2, ZNF721, KRABD5, PARVA, KCNV1, SPATA18, MTCP1, CTBP1, SSR2, AKTIP, NPY2R, EXOG, SDF4, SEC24B, WSB2, TWNK, NECAP2, AMOTL2, ANGPTL1, CT47A1, RETREG2, THSD7A, OR5AP2,
IRX2-DT, TXLNG, PHF21A, OR2F2, ACAT2, ANXA4, PIK3R1, TLCD3A, OTUD5, NEUROG3, SMAD7, POLR1D, PCCB, MRGBP, GORASP1, PWP2, WAPL, PCOLCE, LIPM, ZP3, CARD8, ACTG2, ZC3HAV1, ABLIM2, IFNA4,
CHMP2B, ZNF25, SNX33, FLNA, OPRM1, KRTAP12-3, UBE2K, MARVELD2, TGM4, ZFP42, BOP1, NHLRC1, MCF2, YIF1A, GRAMD2A, CXCL10, ZNF317, DLGAP1, FLAD1, BTBD18, BOC, RPL30, ABCC1, HOXD10, CACNG5,
TMEM63C, RAB2A, PCGF1, FAM219B, ALDH2, SNAI2, EARS2, FOXP3, MIER1, REG4, SP4, HUS1, BRSK2, PRKCD, RTN4RL2, RABEPK, ZNF568, CCDC3, MIDN, PET117, FBXW4, ATP8A2, IDH3B, ZBTB11, NHLH1,
HHIP, RANBP17, SETDB1, AP2A1, GAP43, TUBA3E, TLCD3B, PRCD, ZNF609, ANKRD35, CRYBA4, TMEM129, ADAP1, MMP27, LILRA2, NPEPL1, H2AC11, SH2B1, PNLIPRP1, MRPL36, ST3GAL5, FAM217A, ARMC5, OR8G5, NMRAL1,
ABHD17B, PTDSS1, GREB1, CAMKK2, NIPA2, COG5, PTPN3, ZC3H7B, LAMP1, RASL10B, FGG, VSIG10, OCEL1, FFAR4, CDKN2AIP, CNOT8, MED11, MAPK15, LGMN, SLC16A4, LIN7B, SACS, TRA2A, SERPINA11, SOX15,
TNNI3K, TRMT10C, BHLHE22, CD48, EEIG2, MARK1, NKAIN1, DMAC1, PAK1, ELOA, PDPK1, TSEN15, TMEM50A, KRTAP25-1, SPATA19, TMEM150A, CHI3L1, ENPEP, ARL14, OPN1SW, SLC35A3, PABPC1L2A, SOX11, SLITRK2, HOXB7,
RASSF3, BFSP2, NCK2, DIS3L2, SDHAF1, MTF2, MEP1A, SLC35G2, TRIO, MCCC1, LRFN3, ACER1, SLC25A35, ACTL8, KRTAP4-7, KLHL8, SLN, PTPRG, MRRF, PRR32, BPNT2, FOXN1, GOLPH3, TOP2B, GJA9,
ZNF808, FOXR2, AAMP, MRPL44, TMLHE, NABP1, BRD1, MTREX, MAN2A2, SPATS2, KRTAP6-2, CCAR2, DNAJB1, TTC39C, HSF4, CHFR, SLC16A5, TCL1A, NUDT12, CNOT4, TMCO2, FASN, SLC4A7, KLKB1, CHPF,
SLC49A4, DCPS, WARS2, CAVIN3, C5orf63, CHD8, SOCS6, DDAH2, SLC6A9, SOX5, TMEM35A, TMCO5A, FBXW8, C1orf216, SRI, MEN1, MSR1, PRSS57, LMBRD1, FTL, MMP8, H2BC18, CP, PDIA3, CDT1,
NAPRT, KLK2, PDCL3, DEFB130A, ZBTB38, SUSD1, IRF9, PDK1, FMO3, SCGN, SIX4, DDHD1, CYSLTR1, HSPA12B, TBX5, ADAT1, ZNF486, PTPRN2, SYNJ2BP, L3MBTL4, ASB3, ISX, ACSS1, KBTBD3, ETF1,
PRDX4, ZBTB24, CENATAC, UHRF2, CDSN, NPR2, CEP76, TRIP13, LEAP2, PSMB3, MUTYH, OR4C6, ZNF567, FOXK1, SPATA3, MED1, MROH6, LRRC63, FAM178B, LY86, MAGEH1, RBMY1A1, ETHE1, TRAP1, SMARCA2,
DCAF16
